# Lidocaine (hydrochloride)_NCI-H460

Organism: Homo sapiens
Source: Harmonizome dataset Tahoe Therapeutics Tahoe 100M Perturbation Atlas
Set type: drug perturbation
Association: gene-drug perturbation associations by differential expression of gene following drug perturbation
Measurement: gene expression by RNA-seq

Lidocaine (hydrochloride) perturbation in NCI-H460 cell line (Tahoe Therapeutics)

Increased expression (100):
PM20D1, GDA, CDH11, PDE4D, COL5A2, PSD3, TRIO, PDE10A, RASSF8, KYNU, FMNL2, ATP2B1, TPT1, TM4SF1, MYOF, PDLIM5, EPB41L3, SPOCK1, DYNC1H1, SPTBN1, LOC112694756, ELL2, GRAMD1B, FNDC3B, CD109,
DST, NEK7, ASPH, COL8A1, DOCK4, EEF2, ESYT2, ZEB2, SLC38A2, MCL1, AKAP13, EZR, SLC39A8, NT5C2, NRCAM, P3H2, NUCKS1, NAP1L1, TBC1D8, DOCK5, SPAG9, MAP4K4, FLNB, RAB3B, NAMPT,
NPAS2, SMYD3, PCBP3, DCBLD2, AGFG1, SLC44A1, COL4A5, TGFBR1, SLC7A2, SMAD2, OGA, PABPC1, HSP90AB1, RPL3, LAMC1, CDH13, BCAR3, PITPNC1, TFPI, ENAH, ITPRID2, MYH9, BZW1, ZC3H11A, VCL,
SRGAP1, CTNNA1, TNPO1, PLEKHA5, IGF1R, RTN4, NCKAP1, USP9X, BMERB1, RPS4X, CSNK1A1, NFAT5, PTPN12, EIF4H, RPH3AL, RBM39, ALPK2, LAMA1, SH3KBP1, GBE1, DGKD, NALF1, PGK1, PPIA, SAMD4A

Decreased expression (100):
- HSP90B1 (heat shock protein 90 beta family member 1)
- TMSB10 (thymosin beta 10)
- GAPDH (glyceraldehyde-3-phosphate dehydrogenase)
- VIM (vimentin)
- RPS6 (ribosomal protein S6)
- RPLP1 (ribosomal protein lateral stalk subunit P1)
- CD55 (CD55 molecule (Cromer blood group))
- RPS19 (ribosomal protein S19)
- FTL (ferritin light chain)
- RPL35A (ribosomal protein L35a)
- IGFBP3 (insulin like growth factor binding protein 3)
- RPS23 (ribosomal protein S23)
- FN1 (fibronectin 1)
- RPL34 (ribosomal protein L34)
- RPL12 (ribosomal protein L12)
- RPS27 (ribosomal protein S27)
- FTH1 (ferritin heavy chain 1)
- RPL31 (ribosomal protein L31)
- RPS8 (ribosomal protein S8)
- P4HB (prolyl 4-hydroxylase subunit beta)
- RPS29 (ribosomal protein S29)
- MT2A (metallothionein 2A)
- PTMA (prothymosin alpha)
- RPL23 (ribosomal protein L23)
- RPS14 (ribosomal protein S14)
- RPS13 (ribosomal protein S13)
- CANX (calnexin)
- EGR1 (early growth response 1)
- RPL35 (ribosomal protein L35)
- RPL32 (ribosomal protein L32)
- PDIA3 (protein disulfide isomerase family A member 3)
- RPL37A (ribosomal protein L37a)
- RPL36 (ribosomal protein L36)
- ASTN2 (astrotactin 2)
- ENO1 (enolase 1)
- RPL17-C18orf32 (RPL17-C18orf32 readthrough)
- HSP90AA1 (heat shock protein 90 alpha family class A member 1)
- IFIT2 (interferon induced protein with tetratricopeptide repeats 2)
- RPS17 (ribosomal protein S17)
- IL6 (interleukin 6)
- RPLP2 (ribosomal protein lateral stalk subunit P2)
- TIMP1 (TIMP metallopeptidase inhibitor 1)
- RPS2 (ribosomal protein S2)
- POTEF (POTE ankyrin domain family member F)
- RPS16 (ribosomal protein S16)
- CXXC1 (CXXC finger protein 1)
- RPL28 (ribosomal protein L28)
- ATF4 (activating transcription factor 4)
- LSAMP (limbic system associated membrane protein)
- LGALS1 (galectin 1)
- RPL27 (ribosomal protein L27)
- PHLDA1 (pleckstrin homology like domain family A member 1)
- ATP1B3 (ATPase Na+/K+ transporting subunit beta 3)
- HMGB1 (high mobility group box 1)
- RPS21 (ribosomal protein S21)
- BNIP3 (BCL2 interacting protein 3)
- CALR (calreticulin)
- RPL26 (ribosomal protein L26)
- RPL21 (ribosomal protein L21)
- CLU (clusterin)
- RPS26 (ribosomal protein S26)
- IFITM3 (interferon induced transmembrane protein 3)
- RPS15 (ribosomal protein S15)
- HMGA1 (high mobility group AT-hook 1)
- RPS28 (ribosomal protein S28)
- RPL13A (ribosomal protein L13a)
- AGR2 (anterior gradient 2, protein disulphide isomerase family member)
- TBCA (tubulin folding cofactor A)
- RPL5 (ribosomal protein L5)
- RPS5 (ribosomal protein S5)
- DPP10 (dipeptidyl peptidase like 10)
- IFIH1 (interferon induced with helicase C domain 1)
- CITED2 (Cbp/p300 interacting transactivator with ED-rich tail 2)
- CST3 (cystatin C)
- ADAMTS6 (ADAM metallopeptidase with thrombospondin type 1 motif 6)
- PRELID2 (PRELI domain containing 2)
- GOLGB1 (golgin B1)
- ATRX (ATRX chromatin remodeler)
- RPS25 (ribosomal protein S25)
- RPS20 (ribosomal protein S20)
- GLRX (glutaredoxin)
- KRT19 (keratin 19)
- SSR4 (signal sequence receptor subunit 4)
- PCDH15 (protocadherin related 15)
- S100A9 (S100 calcium binding protein A9)
- PPIB (peptidylprolyl isomerase B)
- AUTS2 (activator of transcription and developmental regulator AUTS2)
- RBMS3 (RNA binding motif single stranded interacting protein 3)
- VEGFA (vascular endothelial growth factor A)
- RPL7 (ribosomal protein L7)
- RPL9 (ribosomal protein L9)
- ENO2 (enolase 2)
- MRPS2 (mitochondrial ribosomal protein S2)
- TCEAL4 (transcription elongation factor A like 4)
- BTG1 (BTG anti-proliferation factor 1)
- PAPPA2 (pappalysin 2)
- PDE1C (phosphodiesterase 1C)
- YWHAB (tyrosine 3-monooxygenase/tryptophan 5-monooxygenase activation protein beta)
- ICE2 (interactor of little elongation complex ELL subunit 2)
- EIF1 (eukaryotic translation initiation factor 1)
